Organism: Homo sapiens
Source: Enrichr library LINCS L1000 Chem Pert Consensus Sigs
Set type: genes differentially expressed after treatment with a drug or compound
Resource: https://maayanlab.cloud/sigcom-lincs/#/Download

Up-regulated or higher (246):
AACS, ABCC4, ABHD4, ACACA, ACAT2, ACLY, ACOX2, ACSL1, ACSL3, ADAM12, ADIPOQ, AIM2, AK4, ALDOC, AMACR, AMDHD2, APOD, ARID4B, ARMCX3, ATP6V0E2, ATP9A, AZGP1, BSG, CALML3, CALML5,
CAPN6, CASP2, CBS, CCN3, CCNG2, CDC25B, CDKN1B, CEMIP, CFB, CHAC1, CHI3L1, CHST2, CIDEA, CNN3, COL9A2, COLEC12, CRCT1, CRYBG1, CST1, CST3, CTH, CTSK, CX3CR1, CXCL14, CYP1B1,
CYP51A1, DAB2, DBI, DDIT3, DDIT4, DEFB1, DHCR24, DHCR7, DNAJB1, DNAJB9, DPP4, DPYD, DPYSL2, E2F2, EBI3, EBP, EFR3A, EIF4EBP1, ELOVL5, ELOVL6, EMP3, ENO2, ERG28, FADS1, FADS2,
FASN, FBLN1, FBXO9, FDFT1, FDPS, FGB, FGFR1, FGG, FKBP11, FTH1, G6PD, GAS1, GNE, GOLPH3L, GPC3, GPR137B, GPX4, GRINA, GSN, HBP1, HERPUD1, HILPDA, HMG20B, HMGCR, HMGCS1,
HMOX1, HP, HSD17B7, HSPA1A, HSPA6, IDH1, IDI1, IFI6, IFIH1, IKZF1, INSIG1, INSIG2, ITGA10, ITGBL1, ITPR3, IVL, JADE2, JUND, KCNN4, KDELR3, KLK11, KRT14, KRT15, KRT81, LAMA4,
LDLR, LIPA, LOX, LPAR1, LPAR6, LPCAT1, LPIN1, LRP8, LSS, LY6E, LYPD1, MAFB, MANSC1, MAPK8IP3, ME1, MEOX2, MFSD12, MKNK2, MLPH, MME, MOXD1, MREG, MS4A1, MSMO1, MTHFD2,
MTMR4, MUC5B, MVD, MVK, NDE1, NEU1, NFATC3, NFIC, NOTCH2NLA, NPC1, NPEPL1, NPIPA1, NR3C1, NSDHL, PAGE4, PANK3, PAX5, PCMTD2, PCOLCE2, PCP4, PEG10, PENK, PHGDH, PIK3C2A, PIK3R1,
PILRB, PLCB1, PLOD2, PNKP, PNPLA3, PNRC1, PTER, PTX3, RBP4, RDH11, RGL1, ROBO1, RUNX3, RXRA, S100A7, SC5D, SCD, SCGB1D2, SCGB2A2, SCUBE2, SEC24A, SESN1, SEZ6L2, SHOX2, SLC11A2,
SLC12A2, SLC25A1, SLC2A6, SLC4A7, SLC6A8, SLC7A1, SLIT2, SLURP1, SNX11, SOAT1, SOD3, SPOCK1, SPRR2B, SPRY1, SQLE, SQSTM1, SREBF2, SSR4, STC2, STK39, STXBP1, TBC1D17, TBL1X, TECR, TF,
TFF3, TGFBR3, TM7SF2, TMEM41B, TMEM97, TMT1A, TOX3, TP63, TPP1, TRAPPC3, TRIB3, TRIM38, TRPS1, TSKU, TWIST1, TXNDC9, TXNIP, TYRP1, VGLL4, XBP1, ZFP36L2

Down-regulated or lower (247):
ABLIM1, ACAT1, ACP5, ACTA2, ACTR3B, ADGRF5, AFG2B, ALOX5, AMOTL2, ANKRD6, ANP32A, ANPEP, ANXA1, ANXA10, ANXA3, AP1S1, AQP3, AREG, ARHGDIB, ARL3, ATF3, BCCIP, BMP2, BTBD3, C1QB,
C1QBP, CA2, CADM1, CCN1, CCN2, CCNB1IP1, CCT6A, CD163, CD93, CDCA4, CDK6, CDR2L, CEP70, CFAP20, CHST15, CIAPIN1, CITED2, CLC, CLDN7, CLIC5, CLMN, CLTB, COPS4, COPS5, COQ2,
CPA3, CRIP1, CRK, CSRP1, CTSC, CTSS, CTSZ, CXCL8, CXCL9, CYC1, CYCS, CYP1A1, DDX21, DLC1, DLST, DLX2, DNAJC9, DPYSL3, DRC9, EDF1, EGR1, EIF1AY, EIF3I, EIF3M, ELP5,
ERC1, ERMP1, ESRP1, F13A1, F2RL1, FAM107A, FAM171A1, FBLN5, FBXL5, FBXO11, FCER1G, FERMT1, FGF9, FKBP1B, FKBP3, FOSB, FRZB, GALC, GBP1, GINS1, GPM6A, GRK5, HACD1, HAT1, HBB,
HBEGF, HEY1, HEY2, HHEX, HLA-DQA1, HNRNPM, HS3ST1, ID1, ID3, IDH3B, IGFBP2, INAVA, IRF1, ISOC1, ITGA6, ITGAE, JAG1, JPT1, KCNJ15, KCTD5, KPNA4, KRT19, KRT7, LAMC2, LAMP3,
LAMP5, LHFPL6, LSM5, LY96, MAP7, MCAM, ME2, METRN, MMP12, MNAT1, MRPL15, MRPL3, MRPS7, MSLN, MTPAP, MUC4, MXRA5, MYL6B, MYRF, NCAM1, NCAN, NGRN, NID2, NOLC1, NOP56,
NOTCH3, NPM3, NRAS, NUDT9, ODC1, OLFML2A, OXA1L, PABPC4, PAK2, PALLD, PCCB, PCNA, PDLIM2, PDLIM3, PDSS1, PKIA, PLAC8, PLAT, PLS1, PNO1, PODXL, POLE3, PPID, PPP2CB, PSMB8,
PUF60, RARRES1, RBBP8, RBP1, RCHY1, RGCC, RGS10, RHOBTB3, RNASE1, RNF138, RNF7, RPL26L1, RPS6KA1, RRS1, RUVBL1, S100A8, S100P, SELENOW, SERPING1, SIK1, SLC27A6, SNAI2, SNRPD1, SOSTDC1, SPA17,
SPAG6, SPEN, STC1, STOML2, SUCLG2, TACSTD2, TAGLN, TAP1, TAX1BP3, TBC1D1, TCF21, TCTA, TFPI2, THBD, THBS1, TIGAR, TMEM14B, TMEM176A, TMEM176B, TMSB15A, TNFAIP3, TNNC1, TP53I3, TPGS2, TPM4,
TPPP3, TPRKB, TRHDE, TRIM16, TSPAN1, TSPAN12, TSPAN4, TSPAN7, TSPAN8, VSIG4, VWA5A, VWF, WASF1, XK, XPO1, YME1L1, YWHAB, YWHAH, ZDHHC6, ZFAND1, ZPR1, ZWILCH

Set: Desipramine
